Organism: Homo sapiens
Source: Harmonizome dataset NIBR DRUG-seq U2OS MoA Box Gene Expression Profiles
Set type: drug perturbation
Association: gene-drug perturbation associations by differential expression of gene following drug perturbation
Measurement: gene expression by RNA-seq

Increased expression (9):
- UBA1 (ubiquitin like modifier activating enzyme 1)
- LGALS3BP (galectin 3 binding protein)
- PFN1 (profilin 1)
- BOP1 (BOP1 ribosomal biogenesis factor)
- REXO5 (RNA exonuclease 5)
- RPL18 (ribosomal protein L18)
- TIMP1 (TIMP metallopeptidase inhibitor 1)
- SIVA1 (SIVA1 apoptosis inducing factor)
- TIMM17B (translocase of inner mitochondrial membrane 17B)

Decreased expression (8):
LPIN2, PPA1, DNMT1, RBM3, RGS10, SCPEP1, STAT2, U2SURP

Gene list: CA-56-VE74_10uM
Dose=10uM, Ciprofloxacin (Novartis, 2764)
Link: https://pubchem.ncbi.nlm.nih.gov/compound/2764
